# Tandutinib

Organism: Homo sapiens
Source: Harmonizome dataset DeepCoverMOA Drug Mechanisms of Action
Set type: drug perturbation
Association: gene-small molecule associations by differential expression of gene following small molecule perturbation
Measurement: protein expression by mass spectrometry

High expression (100):
- PAH (phenylalanine hydroxylase)
- APOB (apolipoprotein B)
- HMGCS1 (3-hydroxy-3-methylglutaryl-CoA synthase 1)
- NCOA4 (nuclear receptor coactivator 4)
- HMGCR (3-hydroxy-3-methylglutaryl-CoA reductase)
- FDFT1 (farnesyl-diphosphate farnesyltransferase 1)
- CLK1 (CDC like kinase 1)
- TSPAN3 (tetraspanin 3)
- NDFIP1 (Nedd4 family interacting protein 1)
- SQLE (squalene epoxidase)
- CYP51A1 (cytochrome P450 family 51 subfamily A member 1)
- TAX1BP1 (Tax1 binding protein 1)
- IDI1 (isopentenyl-diphosphate delta isomerase 1)
- MSMO1 (methylsterol monooxygenase 1)
- SCD (stearoyl-CoA desaturase)
- NBR1 (NBR1 autophagy cargo receptor)
- TMEM59 (transmembrane protein 59)
- KLHL23 (kelch like family member 23)
- SLC49A4 (solute carrier family 49 member 4)
- CD63 (CD63 molecule)
- NDFIP2 (Nedd4 family interacting protein 2)
- FADS1 (fatty acid desaturase 1)
- IFITM3 (interferon induced transmembrane protein 3)
- HSD17B7 (hydroxysteroid 17-beta dehydrogenase 7)
- SLC38A2 (solute carrier family 38 member 2)
- LAPTM4A (lysosomal protein transmembrane 4 alpha)
- STARD4 (StAR related lipid transfer domain containing 4)
- RTN4R (reticulon 4 receptor)
- LSS (lanosterol synthase)
- DHCR7 (7-dehydrocholesterol reductase)
- SLC29A2 (solute carrier family 29 member 2)
- CLK4 (CDC like kinase 4)
- ACSS2 (acyl-CoA synthetase short chain family member 2)
- DHCR24 (24-dehydrocholesterol reductase)
- LDLR (low density lipoprotein receptor)
- MAP1LC3B2 (microtubule associated protein 1 light chain 3 beta 2)
- CALCOCO2 (calcium binding and coiled-coil domain 2)
- ACAT2 (acetyl-CoA acetyltransferase 2)
- FGFBP1 (fibroblast growth factor binding protein 1)
- TP53RK (TP53 regulating kinase)
- GINM1 (glycosylated integral membrane protein 1)
- ANKLE1 (ankyrin repeat and LEM domain containing 1)
- SC5D (sterol-C5-desaturase)
- PTPRD (protein tyrosine phosphatase receptor type D)
- MVD (mevalonate diphosphate decarboxylase)
- MVK (mevalonate kinase)
- MSANTD4 (Myb/SANT DNA binding domain containing 4 with coiled-coils)
- ABHD2 (abhydrolase domain containing 2, acylglycerol lipase)
- LARP6 (La ribonucleoprotein 6, translational regulator)
- RNF149 (ring finger protein 149)
- LPIN1 (lipin 1)
- ITM2B (integral membrane protein 2B)
- APOE (apolipoprotein E)
- SCNN1A (sodium channel epithelial 1 subunit alpha)
- IFIT1 (interferon induced protein with tetratricopeptide repeats 1)
- BORCS6 (BLOC-1 related complex subunit 6)
- ANKRD10 (ankyrin repeat domain 10)
- BMERB1 (bMERB domain containing 1)
- SREBF2 (sterol regulatory element binding transcription factor 2)
- MMAB (metabolism of cobalamin associated B)
- PTTG1IP (PTTG1 interacting protein)
- ITM2C (integral membrane protein 2C)
- RNF19B (ring finger protein 19B)
- MID1IP1 (MID1 interacting protein 1)
- RNF126 (ring finger protein 126)
- FTH1 (ferritin heavy chain 1)
- H2AC18 (H2A clustered histone 18)
- MTR (5-methyltetrahydrofolate-homocysteine methyltransferase)
- SCARB1 (scavenger receptor class B member 1)
- PLPP2 (phospholipid phosphatase 2)
- EFR3A (EFR3 homolog A)
- MEGF9 (multiple EGF like domains 9)
- SQSTM1 (sequestosome 1)
- SPAG17 (sperm associated antigen 17)
- PLIN2 (perilipin 2)
- CLK3 (CDC like kinase 3)
- MICA (MHC class I polypeptide-related sequence A)
- RBM18 (RNA binding motif protein 18)
- FDPS (farnesyl diphosphate synthase)
- SLC16A6 (solute carrier family 16 member 6)
- FASN (fatty acid synthase)
- ACVR1B (activin A receptor type 1B)
- AZGP1 (alpha-2-glycoprotein 1, zinc-binding)
- RNF167 (ring finger protein 167)
- ALDOC (aldolase, fructose-bisphosphate C)
- IFNGR1 (interferon gamma receptor 1)
- SGTB (small glutamine rich tetratricopeptide repeat co-chaperone beta)
- HERC3 (HECT and RLD domain containing E3 ubiquitin protein ligase 3)
- ATF3 (activating transcription factor 3)
- ZBED8 (zinc finger BED-type containing 8)
- BAIAP3 (BAI1 associated protein 3)
- PEG10 (paternally expressed 10)
- TNFRSF10D (TNF receptor superfamily member 10d)
- TNIP2 (TNFAIP3 interacting protein 2)
- ACACB (acetyl-CoA carboxylase beta)
- IL10RB (interleukin 10 receptor subunit beta)
- ACTL8 (actin like 8)
- ERG28 (ergosterol biosynthesis 28 homolog)
- ACACA (acetyl-CoA carboxylase alpha)
- CUX1 (cut like homeobox 1)

Low expression (100):
PREX1 UNC93B1 P3H2 DAP ASAH1 SCPEP1 RUBCN RASSF1 ICA1L GREB1 KMT2C CDK10 RANBP17 TET3 THAP3 BMP4 TREX1 ZNF814 CILP2 NIPA2 TRIB1 C2CD3 CEMIP TAF4B LAMA3
ADM GAREM1 NAAA MT-CO1 CPAP TCEA2 PCSK6 SYN1 PLEKHA8 PPT1 ADIPOR1 MOCS2 TRIM62 TMBIM6 SLC3A2 IER3IP1 GVINP1 B2M CDK16 CCDC14 MIB2 LRFN1 ZCCHC10 ABCA12 ALKBH5
MCOLN3 ONECUT3 NUDT14 GMCL2 TRIM9 CEP152 VEZT LSM5 VMP1 ZNF367 RTN4IP1 FUCA2 FBXL14 CBFA2T2 SERF2 ALKBH2 CBARP COX10 GBA1 CCNQ SLC2A13 FAM219B SLC19A2 ASPHD2 IVNS1ABP
TIMM22 EXD2 CYP24A1 RPL36A IFRD1 DENND5B MARCKS GRTP1 CKM ZKSCAN4 SON BPGM ODC1 TMEM109 ABTB2 ONECUT2 CREBZF NF1 ZBED6 MRPL50 FUCA1 E2F8 CCDC32 BPTF BNIP2

Link: https://pubchem.ncbi.nlm.nih.gov/compound/3038522
